Set: Selinexor _SW 1088
Species: Homo sapiens
Database: Harmonizome dataset Tahoe Therapeutics Tahoe 100M Perturbation Atlas
Description: Selinexor perturbation in SW 1088 cell line (Tahoe Therapeutics)
Set type: drug perturbation
Association: gene-drug perturbation associations by differential expression of gene following drug perturbation
Measurement: gene expression by RNA-seq

Increased expression (100):
- COL6A3 (collagen type VI alpha 3 chain)
- IGFBP3 (insulin like growth factor binding protein 3)
- HSPA5 (heat shock protein family A (Hsp70) member 5)
- HSP90B1 (heat shock protein 90 beta family member 1)
- ERRFI1 (ERBB receptor feedback inhibitor 1)
- FAM13A (family with sequence similarity 13 member A)
- COL5A1 (collagen type V alpha 1 chain)
- KCNMA1 (potassium calcium-activated channel subfamily M alpha 1)
- AHNAK (AHNAK nucleoprotein)
- LOXL2 (lysyl oxidase like 2)
- CANX (calnexin)
- NDRG1 (N-myc downstream regulated 1)
- FN1 (fibronectin 1)
- ARRDC3 (arrestin domain containing 3)
- ITGA2 (integrin subunit alpha 2)
- SDC4 (syndecan 4)
- ZBTB20 (zinc finger and BTB domain containing 20)
- SEMA5A (semaphorin 5A)
- ANO6 (anoctamin 6)
- MBD5 (methyl-CpG binding domain protein 5)
- WSB1 (WD repeat and SOCS box containing 1)
- RBMS3 (RNA binding motif single stranded interacting protein 3)
- PRELID2 (PRELI domain containing 2)
- HDAC9 (histone deacetylase 9)
- XPO1 (exportin 1)
- RND3 (Rho family GTPase 3)
- GBE1 (1,4-alpha-glucan branching enzyme 1)
- ITPR1 (inositol 1,4,5-trisphosphate receptor type 1)
- BACE2 (beta-secretase 2)
- ZNF395 (zinc finger protein 395)
- BBS9 (Bardet-Biedl syndrome 9)
- MAML2 (mastermind like transcriptional coactivator 2)
- SLC6A6 (solute carrier family 6 member 6)
- CALR (calreticulin)
- GSE1 (Gse1 coiled-coil protein)
- ANXA2 (annexin A2)
- OGA (O-GlcNAcase)
- STC2 (stanniocalcin 2)
- MYSM1 (Myb like, SWIRM and MPN domains 1)
- TBC1D23 (TBC1 domain family member 23)
- BPTF (bromodomain PHD finger transcription factor)
- RAB1A (RAB1A, member RAS oncogene family)
- VPS13B (vacuolar protein sorting 13 homolog B)
- GYS1 (glycogen synthase 1)
- GOLGA4 (golgin A4)
- COPB1 (coat protein complex I subunit beta 1)
- RASA3 (RAS p21 protein activator 3)
- TMF1 (TATA element modulatory factor 1)
- MACF1 (microtubule actin crosslinking factor 1)
- ZCCHC7 (zinc finger CCHC-type containing 7)
- SAMD9 (sterile alpha motif domain containing 9)
- AHNAK2 (AHNAK nucleoprotein 2)
- FAM114A1 (family with sequence similarity 114 member A1)
- LRRFIP1 (LRR binding FLII interacting protein 1)
- HIF1A (hypoxia inducible factor 1 subunit alpha)
- C1D (C1D nuclear receptor corepressor)
- SPTBN1 (spectrin beta, non-erythrocytic 1)
- KIDINS220 (kinase D interacting substrate 220)
- CTSB (cathepsin B)
- HOOK2 (hook microtubule tethering protein 2)
- SMYD3 (SET and MYND domain containing 3)
- PLOD2 (procollagen-lysine,2-oxoglutarate 5-dioxygenase 2)
- DYM (dymeclin)
- ARB2A (ARB2 cotranscriptional regulator A)
- MEF2A (myocyte enhancer factor 2A)
- TRA2A (transformer 2 alpha homolog)
- DPYD (dihydropyrimidine dehydrogenase)
- EIF4B (eukaryotic translation initiation factor 4B)
- SLC41A2 (solute carrier family 41 member 2)
- AOPEP (aminopeptidase O (putative))
- ABL2 (ABL proto-oncogene 2, non-receptor tyrosine kinase)
- PSD3 (pleckstrin and Sec7 domain containing 3)
- TRIO (trio Rho guanine nucleotide exchange factor)
- COL11A1 (collagen type XI alpha 1 chain)
- VPS4B (vacuolar protein sorting 4 homolog B)
- INPP4B (inositol polyphosphate-4-phosphatase type II B)
- YEATS2 (YEATS domain containing 2)
- ZMIZ1 (zinc finger MIZ-type containing 1)
- DST (dystonin)
- HIP1 (huntingtin interacting protein 1)
- WNT5A (Wnt family member 5A)
- RARS1 (arginyl-tRNA synthetase 1)
- AGPAT4 (1-acylglycerol-3-phosphate O-acyltransferase 4)
- VEGFC (vascular endothelial growth factor C)
- MYH9 (myosin heavy chain 9)
- NOTCH2 (notch receptor 2)
- ABLIM3 (actin binding LIM protein family member 3)
- FTO (FTO alpha-ketoglutarate dependent dioxygenase)
- MMP12 (matrix metallopeptidase 12)
- RNF169 (ring finger protein 169)
- DNAH11 (dynein axonemal heavy chain 11)
- SDC2 (syndecan 2)
- SEL1L (SEL1L adaptor subunit of SYVN1 ubiquitin ligase)
- ITGA3 (integrin subunit alpha 3)
- GNAI3 (G protein subunit alpha i3)
- MBNL2 (muscleblind like splicing regulator 2)
- LAMC1 (laminin subunit gamma 1)
- SAMD9L (sterile alpha motif domain containing 9 like)
- PGM3 (phosphoglucomutase 3)
- HUWE1 (HECT, UBA and WWE domain containing E3 ubiquitin protein ligase 1)

Decreased expression (100):
- MT2A (metallothionein 2A)
- GAPDH (glyceraldehyde-3-phosphate dehydrogenase)
- HLA-B (major histocompatibility complex, class I, B)
- TMSB10 (thymosin beta 10)
- B2M (beta-2-microglobulin)
- SPARC (secreted protein acidic and cysteine rich)
- CXCL8 (C-X-C motif chemokine ligand 8)
- TMEM158 (transmembrane protein 158)
- SERPINE1 (serpin family E member 1)
- PTMA (prothymosin alpha)
- MT1X (metallothionein 1X)
- FTL (ferritin light chain)
- KTN1 (kinectin 1)
- PABPC1 (poly(A) binding protein cytoplasmic 1)
- PDIA3 (protein disulfide isomerase family A member 3)
- POTEF (POTE ankyrin domain family member F)
- LGALS1 (galectin 1)
- SPAG9 (sperm associated antigen 9)
- RPL35A (ribosomal protein L35a)
- ZFAND3 (zinc finger AN1-type containing 3)
- PRRC2C (proline rich coiled-coil 2C)
- RPS6 (ribosomal protein S6)
- RPL11 (ribosomal protein L11)
- USP34 (ubiquitin specific peptidase 34)
- HLA-A (major histocompatibility complex, class I, A)
- EGR1 (early growth response 1)
- VIM (vimentin)
- RPS19 (ribosomal protein S19)
- RPLP1 (ribosomal protein lateral stalk subunit P1)
- ACTG1 (actin gamma 1)
- ERC2 (ELKS/RAB6-interacting/CAST family member 2)
- RPL23 (ribosomal protein L23)
- RPS8 (ribosomal protein S8)
- ADAM9 (ADAM metallopeptidase domain 9)
- S100A10 (S100 calcium binding protein A10)
- CRIM1 (cysteine rich transmembrane BMP regulator 1)
- TGFBI (transforming growth factor beta induced)
- ATP13A3 (ATPase 13A3)
- H3-3B (H3.3 histone B)
- PKM (pyruvate kinase M1/2)
- AKAP12 (A-kinase anchoring protein 12)
- S100A6 (S100 calcium binding protein A6)
- INHBA (inhibin subunit beta A)
- TAX1BP1 (Tax1 binding protein 1)
- UBE2D3 (ubiquitin conjugating enzyme E2 D3)
- TFPI (tissue factor pathway inhibitor)
- RPS16 (ribosomal protein S16)
- RPL28 (ribosomal protein L28)
- MAP4K5 (mitogen-activated protein kinase kinase kinase kinase 5)
- RPL19 (ribosomal protein L19)
- NFAT5 (nuclear factor of activated T cells 5)
- RPL31 (ribosomal protein L31)
- MARCKS (myristoylated alanine rich protein kinase C substrate)
- ERO1A (endoplasmic reticulum oxidoreductase 1 alpha)
- RPL12 (ribosomal protein L12)
- COXFA4 (cytochrome c oxidase associated subunit FA4)
- FNDC3B (fibronectin type III domain containing 3B)
- HYCC1 (hyccin PI4KA lipid kinase complex subunit 1)
- KMT2C (lysine methyltransferase 2C)
- CHD1 (chromodomain helicase DNA binding protein 1)
- COL1A2 (collagen type I alpha 2 chain)
- CYLD (CYLD lysine 63 deubiquitinase)
- RPL36 (ribosomal protein L36)
- RPS12 (ribosomal protein S12)
- TPT1 (tumor protein, translationally-controlled 1)
- QKI (QKI, KH domain containing RNA binding)
- RPL7 (ribosomal protein L7)
- CCNI (cyclin I)
- RBPJ (recombination signal binding protein for immunoglobulin kappa J region)
- JAK1 (Janus kinase 1)
- WAC (WW domain containing adaptor with coiled-coil)
- ACTR3 (actin related protein 3)
- IL6 (interleukin 6)
- TPM1 (tropomyosin 1)
- AGAP1 (ArfGAP with GTPase domain, ankyrin repeat and PH domain 1)
- USP12 (ubiquitin specific peptidase 12)
- FBXO11 (F-box protein 11)
- TNS3 (tensin 3)
- PNRC1 (proline rich nuclear receptor coactivator 1)
- PFN1 (profilin 1)
- SEPTIN7 (septin 7)
- RICTOR (RPTOR independent companion of MTOR complex 2)
- VCL (vinculin)
- HP1BP3 (heterochromatin protein 1 binding protein 3)
- CD55 (CD55 molecule (Cromer blood group))
- CHD9 (chromodomain helicase DNA binding protein 9)
- PDE4D (phosphodiesterase 4D)
- SLC2A13 (solute carrier family 2 member 13)
- RPL34 (ribosomal protein L34)
- ZFP36L1 (ZFP36 like 1 zinc finger CCCH-type)
- STC1 (stanniocalcin 1)
- PTPN12 (protein tyrosine phosphatase non-receptor type 12)
- NUP58 (nucleoporin 58)
- RPL18 (ribosomal protein L18)
- NUCKS1 (nuclear casein kinase and cyclin dependent kinase substrate 1)
- RPL7A (ribosomal protein L7a)
- PI3 (peptidase inhibitor 3)
- NALF1 (NALCN channel auxiliary factor 1)
- ADAM10 (ADAM metallopeptidase domain 10)
- RPL36A (ribosomal protein L36a)
